Organism: Homo sapiens
Source: Harmonizome dataset LINCS L1000 CMAP CRISPR Knockout Consensus Signatures
Set type: gene perturbation
Association: gene-gene associations by differential expression of gene A following perturbation of gene B
Measurement: gene expression by L1000 assay

Increased expression (250):
MX1, HSPA1A, IFI44L, IFIT1, ISG15, KRT14, TM4SF1, IFI44, MEF2C, IFI27, SCGB2A2, OAS2, PCNA, OAS3, OAS1, OXA1L, GNAS, DKK1, DIPK1A, MYBPC1, CRYAB, XIC, HERC6, SERPINB5, IFIT3,
KRT17, IFI6, MX2, AMIGO2, KRT7, SERPINB2, ZMYM2, SAMD4A, SMC1A, SCGB2A1, GOLGA8H, PFKP, S100A8, TNFRSF10B, PLCB4, S100P, ADM, TFPI2, APOD, KLHL41, PPP1R3C, BST2, GOLGA8A, FERMT1, TGFBR3,
FHL1, CHST15, AOPEP, TUFT1, PTPN13, SMPX, HSPA6, IRF7, MN1, DNAJC12, PKIA, CENPE, TFF1, KANK1, TCN1, NAV2, HNRNPA1, IL1RN, TRIM29, PDLIM5, SCGB1D2, IRF9, LIPG, MYL1, CKM,
RET, NFIB, GJA1, TESC, REEP1, PAN2, NDRG1, HSPH1, KRT23, HOPX, EHD3, NID2, USP18, SPOCK1, RGS5, ACTA1, KLK5, MYL2, CXCL8, FRMD4B, SNRPB, CAPN3, PIP, FLRT3, TENT5A,
CASQ2, GALNT14, LAMP5, GUSBP3, PSMB8, SMAD3, S100A2, TNNC2, JMJD1C, IRS1, ZNF721, GPRC5A, TACSTD2, DMTF1, TLCD3A, MYOZ2, SLC12A2, EEF1D, RTN2, TFAP2C, PRDX1, JUP, PPL, EFNA1, LOXL2,
TTN, ECM1, TAF1D, PKD1P1, ADI1, PCLAF, SETD5, MYL11, CSRP3, CHMP4A, ZNF160, VEGFC, PPARG, CRABP1, SELE, CEACAM5, PERP, AGR2, ARMCX6, LY6E, ARHGAP29, RGS13, FYCO1, HHEX, ADCY9,
GATA6, PLS3, SLC2A10, FRS2, SLC6A14, PPP1R15A, LMO2, TNNC1, SNHG32, CREB5, MYOT, ELF1, GRB14, ANXA3, LIMCH1, CACNA1D, TNNI1, DKK3, MTUS1, SYNM, ZNF83, MAP4K4, GPX7, KDM6A, CX3CL1,
KLC1, RNF128, ELF5, DDIT3, ATP9A, PLAAT3, TRIB3, IFIH1, RYR1, CREB3L2, CXCL5, BAZ2B, FLT3, BAZ1A, BTAF1, UFM1, RHBDF1, SP110, LGALS3BP, LYPD3, PIEZO2, TLE4, CHAC1, PRRC2C, MEF2A,
NEFM, ADAMTS5, PSD3, PPP1R13B, RBM26, PTPRM, FNBP4, TNNI2, GRN, DMD, RIGI, HSPB8, KLHL24, XAF1, SLC25A6, CUX1, CDR2L, PHF11, AKR1C2, SLCO3A1, ACTN2, SLC2A1, WNT5A, DDX42, ADGRF5,
LONP2, ADGRG6, NPIPA1, ATP2A1, TBC1D4, BICC1, LAMB1, RYBP, GPX1, KRT15, EIF3F, FAM13A, PAPSS2, SPEN, ACTC1, THBS4, HGF, DDX60, SLC38A1, ARMCX3, SF3B1, SGCE, RAPGEF5, MTF2, CHGB

Decreased expression (249):
CHP1, EIF5A, TMEM158, SAMSN1, BLTP2, DHCR24, CYP1B1, CPA3, CHST2, NFKBIE, RNASE1, TRIB2, ACP5, MAGEA3, PRKAR2B, SPON1, LAPTM4B, IL7R, FCGBP, IARS2, CD177, SELENBP1, MCOLN1, MICAL2, SATB2,
PRKCB, CD59, CLU, C1S, RB1, RARRES2, RNASE6, CYTIP, FGFR3, CLEC7A, EPHX1, GLUL, SLC26A2, TFDP2, C1QA, TXNIP, DHRS11, TUBB2A, EIF1AY, POSTN, SUB1, ID4, ADAMDEC1, MMP9, CD48,
PON2, FASN, SLC15A2, FABP7, MSMO1, SCD, MDFIC, AMD1, GZMA, RGS1, SOD2, PAK1IP1, SLC7A7, FGL2, TMT1A, TMEM176B, FPR3, CD163, HMGCS1, LGALS2, TPD52, SLC16A1, HNRNPL, FZD5, CLCA1,
CD38, MREG, PTP4A1, HLA-DPA1, HSD11B2, OPN3, C1QB, ARID4A, RASGRP1, TMEM176A, NBL1, BEX1, RAB2A, TDP2, RAD23B, BEX4, FLOT2, NAMPT, SLC5A6, ANKS1B, SORD, ABCG2, CXCL13, SERPINF1, SLAMF7,
PNMA1, SERPINA3, P2RX5, TCEAL9, SLC26A3, ABHD4, CYCS, KLRB1, GALNT10, TARP, CD8A, ERAL1, POU2AF1, BCL2L1, SLC4A4, BPGM, NLGN4X, ALAS2, PDE9A, MRPS18A, ANPEP, UCHL1, TOMM22, FECH, SSR3,
CA2, RNF187, PIGR, EREG, NPL, AKR7A3, BTG2, CLMN, AQP8, TRPV2, COL1A2, CD52, ITM2C, ZG16, PRR5, CNN3, KDM5D, INSIG1, HLA-DQA1, CYB5R1, TMPRSS2, PTPRD, ACOT13, DUSP5, CTSK,
TADA2A, ABCC4, SLC1A3, IL2RB, NDUFA6, NUDT11, MXI1, CYP51A1, ALG6, PNMA8A, CHKB, SMYD2, TMEM106B, EPHX2, TGM2, RCBTB2, IL10RA, SEH1L, STEAP3, MARCKS, AEBP1, CD74, CPVL, OIP5, PID1,
ARL4A, SLC6A8, SIRT3, TMEM14B, SELENOP, PIM2, ANXA4, MAD2L1, JCHAIN, FUCA1, SAMM50, H1-2, CDK5R1, GPR183, GLDC, LSM12, GUCA2B, ADAM28, BMP2K, PSRC1, SRI, PITPNC1, NDUFB7, NUTF2, APOC3,
MSMB, ISYNA1, TAX1BP3, APOBEC3G, PAGE4, GUK1, CCL5, WT1, MAPK1, MS4A12, SSBP3, TNFRSF17, GPA33, ERLIN2, GUCY1A1, SLC30A9, MAGEA12, TPST2, GNAQ, BAG2, PIP5K1B, FAM3C, TAL1, TDO2, MS4A4A,
TGIF1, TENT5C, KLF1, SLC25A1, SPTSSA, AIF1, SULT1B1, CASP1, THBD, GMPR, NELL1, GPM6B, C3AR1, PSEN2, SST, SOX13, BSG, HMBS, COG2, DMTN, NDN, PTMS, RAP2A, PSAT1

Set: POPDC2
popeye domain containing 2. This gene encodes a member of the POP family of proteins which contain three putative transmembrane domains. This membrane associated protein is predominantly expressed in skeletal and cardiac muscle, and may have an important function in these tissues. [provided by RefSeq, Jul 2008] (NCBI Entrez Gene Database, 64091)
Link: https://ncbi.nlm.nih.gov/gene/64091
